Organism: Homo sapiens
Source: Harmonizome dataset NIBR DRUG-seq U2OS MoA Box Gene Expression Profiles
Set type: drug perturbation
Association: gene-drug perturbation associations by differential expression of gene following drug perturbation
Measurement: gene expression by RNA-seq

Increased expression (50):
GAPDH, ELOB, XAGE1A, NDUFA9, COX6B1, RPL41, C19orf33, UQCC3, RPS27, CST3, BLVRB, TPM2, NDUFA3, UBB, LOC112694756, SNRPB, KRT81, EIF3G, TUFM, RPL38, EIF5AL1, POLR2E, POLR2J, NDUFC2, KRT17,
S100A6, MZT2B, TRAP1, UBC, NHP2, YDJC, ROMO1, GSDMD, RPLP2, RPL28, MYL9, SNRPD2, FAU, RPL18, RPL31, TIMP1, RPL37A, GSTP1, BOP1, HSPB1, TMEM258, MBD3L5, COX6A1, TMBIM6, PRKCA

Decreased expression (9):
RPL11, NFKBIA, PRKDC, RXYLT1, NPC2, LRRC37B, SAV1, ALKBH1, DNAJC25-GNG10

Gene set: QA-87-NQ04_1uM
Dose=1uM, 5-(Methylamino)-2-(naphthalen-1-yl)-1,3-oxazole-4-carbonitrile, ALOX15 gene inhibitor targeting ALOX15 (Novartis, 664510)
Link: https://pubchem.ncbi.nlm.nih.gov/compound/664510
